Cell-essential genes in AsPC-1
Homo sapiens, BioGRID ORCS

Cells: AsPC-1 (Pancreatic Adenocarcinoma Cell Line)
Setup: Timecourse, 10 Doublings
Phenotype: cell proliferation
Library: CRISPRn phosphatase domain library (Vakoc, 2022) (CRISPRn, knockout, Cas9)
Format: Pool, negative selection
Genes scored: 217
Analysis: Log2 Fold Change (L2FC)
Hit criterion: Score.1 (Log2FC) < -1.25
Study: Polyanskaya SA (2022), PMID 35021089

Hits (15):
- TIMM50 (translocase of inner mitochondrial membrane 50): Log2FC -6.51
- SSU72 (SSU72 homolog, RNA polymerase II CTD phosphatase): Log2FC -6.04
- SACM1L (SAC1 like phosphatidylinositide phosphatase): Log2FC -5.02
- PPP4C (protein phosphatase 4 catalytic subunit): Log2FC -5.02
- RNGTT (RNA guanylyltransferase and 5'-phosphatase): Log2FC -4.41
- CTDP1 (CTD phosphatase 1): Log2FC -4.41
- PPP1CB (protein phosphatase 1 catalytic subunit beta): Log2FC -3.81
- PNKP (polynucleotide kinase 3'-phosphatase): Log2FC -3.81
- PMM2 (phosphomannomutase 2): Log2FC -3.51
- PTPMT1 (protein tyrosine phosphatase mitochondrial 1): Log2FC -2.71
- DOLPP1 (dolichyldiphosphatase 1): Log2FC -2.27
- PPP6C (protein phosphatase 6 catalytic subunit): Log2FC -1.82
- CTDSPL2 (CTD small phosphatase like 2): Log2FC -1.4
- PTPN23 (protein tyrosine phosphatase non-receptor type 23): Log2FC -1.27
- DUSP4 (dual specificity phosphatase 4): Log2FC -1.27
